Gene list: PDK4
Species: Homo sapiens
Database: Harmonizome dataset LINCS L1000 CMAP CRISPR Knockout Consensus Signatures
Description: pyruvate dehydrogenase kinase, isozyme 4. This gene is a member of the PDK/BCKDK protein kinase family and encodes a mitochondrial protein with a histidine kinase domain. This protein is located in the matrix of the mitrochondria and inhibits the pyruvate dehydrogenase complex by phosphorylating one of its subunits, thereby contributing to the regulation of glucose metabolism. Expression of this gene is regulated by glucocorticoids, retinoic acid and insulin. [provided by RefSeq, Jul 2008] (NCBI Entrez Gene Database, 5166)
Link: https://ncbi.nlm.nih.gov/gene/5166
Set type: gene perturbation
Association: gene-gene associations by differential expression of gene A following perturbation of gene B
Measurement: gene expression by L1000 assay

Increased expression (250):
FABP7, FCGBP, CA2, MAL, CRIP1, SRC, CXCL14, TXNDC9, LAMP3, AQP1, MMP7, RBM3, NLRP2, CHI3L2, CD40, ARNT2, BBOX1, EPCAM, SOX9, HEY1, TUBB2A, BHLHE41, ABCC3, CXADR, FRZB,
DRC9, PMEPA1, EMP1, MGP, CLEC2B, CDC42, C3, ALOX15B, LCP1, CHEK1, JPT1, ACP5, TMEM14B, UQCRC2, FXYD5, MLF1, IFI44, IL18, HSPA8, ERGIC3, COLEC12, CRYAB, CALML5, TFAP2C, NMU,
EIF5A, TIMM8B, CDH6, CEMIP, IRS2, S100A7, TBC1D31, GABRP, FAR2, SLC4A4, IKBKE, DOK5, NPIPB3, GPA33, KRT20, MALL, NNMT, TM4SF1, KLK10, GSTZ1, MRPL19, ITM2C, GCNT3, FSCN1, GIMAP6,
SPARC, EGR2, THBS2, RNF167, COL11A1, LGALS4, RPS5, SKIC8, NUSAP1, IFIT1, GPRC5B, SELL, ESRP1, CCR7, RGS1, ANOS1, A2M, ISG15, IFRD2, HLA-DQB2, ATP5PD, COX5A, ACTA2, YTHDF1, KIF20A,
AQP4, FEZ1, MUC2, GJA1, PDE4B, EVI2A, PIN4, LPAR6, HOPX, CASP1, PXDC1, GUCY1A1, POPDC3, FOXG1, COL6A3, MEN1, DHRS11, SPINK4, SLC39A8, AQP3, LY75, MARCKS, RGS10, SORBS3, STAC,
UXT, PROM1, ADH5, ARHGAP15, FZD7, OXA1L, LSM5, PDZK1IP1, EIF3K, SPOCK2, NDNF, HLA-DMB, MRPL40, DMAC2L, APLNR, FN1, RGCC, TCF7, DEPP1, PLPPR4, CEACAM5, BIRC3, CLCA1, KLK8, PPFIBP2,
CCL22, PCSK1N, RARRES1, B2M, SLCO2B1, MYBPC1, TFPI2, MPC1, RETREG1, S100A10, ATP9A, RPS4Y1, SNHG32, SERPINB5, CCNB1IP1, COX4I1, CD83, LGALS2, KLK7, KMO, NPY, IL13RA2, SNX5, MCUR1, CFLAR,
EI24, TMBIM1, REG1A, ZNF721, SDC4, CASP10, S100B, TMEM100, CLCA4, TWIST1, SPINK5, HERC6, KRT5, UQCRH, IFITM1, DCTPP1, KLF4, TMC5, RNASE6, CCP110, ATP10B, FAM171A1, CEACAM6, KLK5, HOXC6,
ETFB, CCL19, RNASET2, WFDC1, VAMP8, NDUFB7, RNF114, ICAM2, RPS14P3, ALDH5A1, MOXD1, PADI2, SPINT2, PKD1P1, HPGDS, ID3, EN1, HMGA1, ACLY, ZNF160, TEX10, S100A2, KLK6, DEFA6, IL17RB,
LTB, IFI44L, TMEM255A, LGALS9, JUP, ABHD11, CAMK2N1, CTSE, CCRL2, CD86, HERPUD1, RPS25, IFT52, S100A14, TAGLN2, ETHE1, ADRA2A, FA2H, RSL1D1, NANS, ANXA13, UFM1, CD1B, TRIM29, SELENOW

Decreased expression (250):
SUPV3L1, NKG7, IGF2BP3, GSTA1, TBC1D9, GBA1LP, UGCG, CLU, GULP1, NACC2, FZD2, COL4A5, RTN2, NAV3, UGDH, SLC39A6, VLDLR, SLC25A13, MBL2, ARG1, SCGB1D2, S100A12, FGG, CRISP3, ELP1,
EIF4G3, TGIF1, VPS13C, NOTCH2, CES1, ELANE, TNFRSF21, NDRG1, GBE1, CRP, BTG1, SLC30A1, SETBP1, PPBP, SYT1, ALB, LPP, PAWR, HAL, PDLIM7, TBL1X, TGM2, AZU1, TNNT1, FAM3C,
CST7, TYMP, CFHR2, SCGB2A2, TPST2, GOLGA8A, BAG2, CAPN6, MLLT11, EXT1, STC2, MACF1, ZBTB18, TPBG, NAMPT, LRRC17, DST, SSH1, ADAM9, PLK2, NBPF10, PLOD2, TMEM106B, UGT2B4, TOP2B,
CTSG, SLC19A2, CBX6, TRAPPC8, GYG1, REXO2, G0S2, CDK14, CALCA, CTSL, SCGB2A1, F12, SMAD3, ANXA6, PJA2, PCDH7, SERPINC1, CLPX, BASP1, SFRP1, RND3, VPS13B, TASOR2, PIAS3, TBC1D9B,
GSAP, MXI1, PNISR, FBN2, WWC3, GZMA, CAV1, ARID4B, AHNAK, CTPS1, DIO1, GNA11, AKR1C2, ACADVL, FCGR3B, TCN1, SLC38A1, MEIS2, VTN, RRAGD, RBPJ, CHD7, KANK1, EFHD2, BCHE,
WASHC4, AOX1, ANKRD11, TTR, CUX1, USP3, PUS7, RHOB, PYGL, CDK9, GZMH, WWTR1, PENK, ENPP4, GNG12, CHD9, ATP2B4, APCS, STK26, FZD10, BNIP3, ACKR3, ESR1, HNRNPL, GZMB,
TCF4, GCA, KRR1, PHACTR2, PPP1R12A, GPC3, ANO1, FGA, ATR, ANKS1A, FGB, CKAP4, CFH, MAPK9, CDK17, MAN2A1, SELENOP, FGL1, AMBP, TRIO, BEX3, SLC2A1, TPD52L1, F2RL1, SMURF2,
CYP2E1, DLK1, PFKM, ITIH1, ABCA2, CFHR4, PLCB1, SULT2A1, KANK2, S100A11, PTPRD, SOX5, YTHDC2, PRF1, ABCC10, ORM1, AMH, HSPB8, TBX21, RNASE2, VCL, PHLPP1, ANXA3, DCUN1D4, BRD2,
SNCG, RBM25, E2F2, CYP4F3, MS4A3, S100P, DEFA4, FNDC3B, SLC25A32, MATN2, ARPC1B, NAA15, SACM1L, HSPA1A, ACAT1, KRAS, CASP2, ZFC3H1, CD8A, CCL5, SMTN, CLEC11A, CLGN, HDAC4, TSLIG3A,
ALDH8A1, NPTN, GALNT10, SYNE3, WLS, OPN3, FGL2, JMJD1C, MAP3K9, KDM3A, WASF1, HLTF, TUT4, HHEX, SLC14A1, KTN1, RTL8A, PNMA1, RGS4, TRRAP, CSRP1, P2RY2, SLC26A2, NCAM1, TRIM37
